# trichostatin A-6579

Organism: Homo sapiens
Source: Harmonizome dataset CMAP Signatures of Differentially Expressed Genes for Small Molecules
Set type: small molecule perturbation
Association: gene-small molecule associations by differential expression of gene following small molecule perturbation
Measurement: gene expression by microarray

Increased expression (99):
- MAP1B (microtubule associated protein 1B)
- SYT11 (synaptotagmin 11)
- TUFT1 (tuftelin 1)
- CAVIN1 (caveolae associated protein 1)
- NXN (nucleoredoxin)
- EFNA3 (ephrin A3)
- JAKMIP2 (janus kinase and microtubule interacting protein 2)
- SYNE3 (spectrin repeat containing nuclear envelope family member 3)
- PCDH9 (protocadherin 9)
- TUBA4A (tubulin alpha 4a)
- GLDC (glycine decarboxylase)
- OASL (2'-5'-oligoadenylate synthetase like)
- NPC1 (NPC intracellular cholesterol transporter 1)
- HSPA2 (heat shock protein family A (Hsp70) member 2)
- RPL3L (ribosomal protein L3 like)
- GLRX (glutaredoxin)
- ELOVL4 (ELOVL fatty acid elongase 4)
- PLCG2 (phospholipase C gamma 2)
- SAT1 (spermidine/spermine N1-acetyltransferase 1)
- SERPINB5 (serpin family B member 5)
- MCOLN1 (mucolipin TRP cation channel 1)
- WHRN (whirlin)
- NEDD9 (neural precursor cell expressed, developmentally down-regulated 9)
- ST3GAL5 (ST3 beta-galactoside alpha-2,3-sialyltransferase 5)
- WDR47 (WD repeat domain 47)
- GTF2B (general transcription factor IIB)
- BAIAP3 (BAI1 associated protein 3)
- CYP46A1 (cytochrome P450 family 46 subfamily A member 1)
- DPYSL4 (dihydropyrimidinase like 4)
- MAPRE2 (microtubule associated protein RP/EB family member 2)
- TMSB15A (thymosin beta 15A)
- ITPR1 (inositol 1,4,5-trisphosphate receptor type 1)
- ZNF204P (zinc finger protein 204, pseudogene)
- BBOF1 (basal body orientation factor 1)
- IRF7 (interferon regulatory factor 7)
- ZCCHC24 (zinc finger CCHC-type containing 24)
- CHST12 (carbohydrate sulfotransferase 12)
- MAST3 (microtubule associated serine/threonine kinase 3)
- SIRT4 (sirtuin 4)
- CRISPLD2 (cysteine rich secretory protein LCCL domain containing 2)
- CORO1A (coronin 1A)
- DNAJC12 (DnaJ heat shock protein family (Hsp40) member C12)
- SERPINI1 (serpin family I member 1)
- FSCN1 (fascin actin-bundling protein 1)
- CDKN2D (cyclin dependent kinase inhibitor 2D)
- FKBP1B (FKBP prolyl isomerase 1B)
- WDR19 (WD repeat domain 19)
- GCHFR (GTP cyclohydrolase I feedback regulator)
- PIK3CD (phosphatidylinositol-4,5-bisphosphate 3-kinase catalytic subunit delta)
- CCDC28A (coiled-coil domain containing 28A)
- GRK5 (G protein-coupled receptor kinase 5)
- CXADR (CXADR cell adhesion molecule)
- MAN1C1 (mannosidase alpha class 1C member 1)
- RGS2 (regulator of G protein signaling 2)
- ACSBG1 (acyl-CoA synthetase bubblegum family member 1)
- IGFBP3 (insulin like growth factor binding protein 3)
- GRAMD1C (GRAM domain containing 1C)
- KIF5C (kinesin family member 5C)
- GLCE (glucuronic acid epimerase)
- JAG1 (jagged canonical Notch ligand 1)
- ZDHHC11 (zDHHC palmitoyltransferase 11)
- LIMA1 (LIM domain and actin binding 1)
- SELENOP (selenoprotein P)
- RHOBTB2 (Rho related BTB domain containing 2)
- CYP4F2 (cytochrome P450 family 4 subfamily F member 2)
- USB1 (U6 snRNA biogenesis phosphodiesterase 1)
- MARK4 (microtubule affinity regulating kinase 4)
- MXRA7 (matrix remodeling associated 7)
- DNAJC6 (DnaJ heat shock protein family (Hsp40) member C6)
- ADM (adrenomedullin)
- RPS6KA5 (ribosomal protein S6 kinase A5)
- SAPCD1 (suppressor APC domain containing 1)
- GEM (GTP binding protein overexpressed in skeletal muscle)
- STON1 (stonin 1)
- NME7 (NME/NM23 family member 7)
- SERPINB9 (serpin family B member 9)
- HEY1 (hes related family bHLH transcription factor with YRPW motif 1)
- HSD17B11 (hydroxysteroid 17-beta dehydrogenase 11)
- KIF21B (kinesin family member 21B)
- AHNAK2 (AHNAK nucleoprotein 2)
- RGL1 (ral guanine nucleotide dissociation stimulator like 1)
- DHRS2 (dehydrogenase/reductase 2)
- SH3GL3 (SH3 domain containing GRB2 like 3, endophilin A3)
- MAP2K3 (mitogen-activated protein kinase kinase 3)
- CSRP2 (cysteine and glycine rich protein 2)
- NDRG1 (N-myc downstream regulated 1)
- PADI3 (peptidyl arginine deiminase 3)
- CYLD (CYLD lysine 63 deubiquitinase)
- GFPT2 (glutamine--fructose-6-phosphate transaminase 2)
- PRPH (peripherin)
- PAIP2B (poly(A) binding protein interacting protein 2B)
- TXNIP (thioredoxin interacting protein)
- PER1 (period circadian regulator 1)
- RUNDC3B (RUN domain containing 3B)
- EPOR (erythropoietin receptor)
- HERC5 (HECT and RLD domain containing E3 ubiquitin protein ligase 5)
- TBXA2R (thromboxane A2 receptor)
- TNFSF9 (TNF superfamily member 9)
- ABHD6 (abhydrolase domain containing 6, acylglycerol lipase)

Decreased expression (99):
- ZHX2 (zinc fingers and homeoboxes 2)
- XBP1 (X-box binding protein 1)
- SRSF4 (serine and arginine rich splicing factor 4)
- COIL (coilin)
- SETD1B (SET domain containing 1B, histone lysine methyltransferase)
- IRS1 (insulin receptor substrate 1)
- YAP1 (Yes1 associated transcriptional regulator)
- VRK2 (VRK serine/threonine kinase 2)
- ZNF692 (zinc finger protein 692)
- ZC3H4 (zinc finger CCCH-type containing 4)
- POGK (pogo transposable element derived with KRAB domain)
- ZIC1 (Zic family zinc finger 1)
- NPY1R (neuropeptide Y receptor Y1)
- ZMIZ1 (zinc finger MIZ-type containing 1)
- HIRIP3 (HIRA interacting protein 3)
- SCRN1 (secernin 1)
- SEMA4C (semaphorin 4C)
- VPS54 (VPS54 subunit of GARP complex)
- FOXA1 (forkhead box A1)
- SCAF8 (SR-related CTD associated factor 8)
- STC2 (stanniocalcin 2)
- HOXC11 (homeobox C11)
- CBFA2T3 (CBFA2/RUNX1 partner transcriptional co-repressor 3)
- PLK2 (polo like kinase 2)
- KCTD15 (potassium channel tetramerization domain containing 15)
- INAVA (innate immunity activator)
- ERBIN (erbb2 interacting protein)
- SFMBT1 (Scm like with four mbt domains 1)
- C11orf68 (chromosome 11 open reading frame 68)
- RASGRP1 (RAS guanyl releasing protein 1)
- EFNA1 (ephrin A1)
- TBL1XR1 (TBL1X/Y related 1)
- ZNHIT2 (zinc finger HIT-type containing 2)
- TRIM8 (tripartite motif containing 8)
- TRIM16 (tripartite motif containing 16)
- EGR3 (early growth response 3)
- TGIF1 (TGFB induced factor homeobox 1)
- IRX5 (iroquois homeobox 5)
- CDKN1B (cyclin dependent kinase inhibitor 1B)
- CXCL12 (C-X-C motif chemokine ligand 12)
- BCAR3 (BCAR3 adaptor protein, NSP family member)
- ELF4 (E74 like ETS transcription factor 4)
- TRMT2A (tRNA methyltransferase 2A)
- METTL8 (methyltransferase 8, tRNA N3-cytidine)
- CTDSP1 (CTD small phosphatase 1)
- PRR15L (proline rich 15 like)
- CTCF (CCCTC-binding factor)
- NME6 (NME/NM23 nucleoside diphosphate kinase 6)
- TCEAL1 (transcription elongation factor A like 1)
- KEAP1 (kelch like ECH associated protein 1)
- GTF2IRD1 (GTF2I repeat domain containing 1)
- SNHG20 (small nucleolar RNA host gene 20)
- FJX1 (four-jointed box kinase 1)
- SLC35F2 (solute carrier family 35 member F2)
- WDR74 (WD repeat domain 74)
- MYC (MYC proto-oncogene, bHLH transcription factor)
- TRIB3 (tribbles pseudokinase 3)
- ACKR3 (atypical chemokine receptor 3)
- GATA3 (GATA binding protein 3)
- PPRC1 (PPARG related coactivator 1)
- CHST15 (carbohydrate sulfotransferase 15)
- NSD1 (nuclear receptor binding SET domain protein 1)
- HNRNPF (heterogeneous nuclear ribonucleoprotein F)
- ZBED1 (zinc finger BED-type containing 1)
- NRIP1 (nuclear receptor interacting protein 1)
- SNHG3 (small nucleolar RNA host gene 3)
- MSL1 (MSL complex subunit 1)
- LRP8 (LDL receptor related protein 8)
- NCS1 (neuronal calcium sensor 1)
- SMAD7 (SMAD family member 7)
- DKK1 (dickkopf Wnt signaling pathway inhibitor 1)
- USP21 (ubiquitin specific peptidase 21)
- ZNF282 (zinc finger protein 282)
- CALHM2 (calcium homeostasis modulator family member 2)
- WARS2 (tryptophanyl tRNA synthetase 2, mitochondrial)
- TMEM268 (transmembrane protein 268)
- LUC7L2 (LUC7 like 2, pre-mRNA splicing factor)
- TLCD3A (TLC domain containing 3A)
- BATF (basic leucine zipper ATF-like transcription factor)
- AMIGO2 (adhesion molecule with Ig like domain 2)
- MYD88 (MYD88 innate immune signal transduction adaptor)
- JUNB (JunB proto-oncogene, AP-1 transcription factor subunit)
- DCLRE1A (DNA cross-link repair 1A)
- MEPCE (methylphosphate capping enzyme)
- TRPS1 (transcriptional repressor GATA binding 1)
- AKAP8 (A-kinase anchoring protein 8)
- TSKU (tsukushi, small leucine rich proteoglycan)
- GMEB2 (glucocorticoid modulatory element binding protein 2)
- NUAK1 (NUAK family kinase 1)
- BRINP3 (BMP/retinoic acid inducible neural specific 3)
- CCND1 (cyclin D1)
- CUL1 (cullin 1)
- RRS1 (regulator of ribosome synthesis 1)
- INHBB (inhibin subunit beta B)
- ADGRA3 (adhesion G protein-coupled receptor A3)
- ZNF573 (zinc finger protein 573)
- NFKB1 (nuclear factor kappa B subunit 1)
- ADNP (activity dependent neuroprotector homeobox)
- SREK1 (splicing regulatory glutamic acid and lysine rich protein 1)
